Organism: Homo sapiens
Source: Enrichr library HDSigDB Human 2021
Set type: gene signatures collected for Huntington's disease research
Resource: https://www.hdinhd.org/

Genes (192):
RRAGD, AREL1, TMEM44, TRPC3, AJM1, CLEC12A, GALNT17, LRRK2, NFE2L1, GCNT2, SPATA2L, STRN, KCNAB1, OSBP2, SKIL, RHOBTB2, NTM, PPP1R1B, IGFBP5, SPTBN2, GPR83, TRANK1, TACC1, ADCY5, PLXDC1,
RNF112, ADORA2A, RGS2, PPP1R16B, SLC4A4, HBEGF, ZFYVE28, PRKCB, ACVR1, CAMKV, PDE7B, MTCL1, RASGEF1B, CACNA2D3, RASGRP2, ARPP19, DIO2, ACKR2, TRAT1, FARP2, DNAH1, PLXND1, SGK3, ROBO3, ITPR1,
SH3RF2, IVNS1ABP, KCNH3, IDO1, LRTM2, GDPD5, DAGLA, MPP3, GABRD, GRM4, CHN1, HTR2A, GEMIN8, SLC5A7, GIPC2, HRH3, PDE1B, TBC1D8, DDIT4L, TGFA, AGO4, SMURF1, NEXN, RASL11B, GPD1,
UBTF, SMPD3, PARD3, OTOF, VRK1, SMARCD1, CHRM4, NIN, FBXO32, ADRA2C, RERG, CALN1, PPP1R9B, ASB11, HLF, RGS14, CLSPN, CAMK1G, PPP4R4, C8orf44-SGK3, MAST3, RNF144A, SYT2, DPY19L3, TESC,
ACTN1, PHACTR1, ITGA9, JAG1, INHBA, GPR158, ITPKA, MARK2, HECW2, KDM3A, ZBTB8A, FCHO1, ASIC1, GRM1, HPCA, TMOD1, NPAS2, ZSWIM6, TRPC6, GPX6, PPP3CA, AKAP9, KCNK2, KAZN, USP28,
HOMER1, RAB15, SLC41A1, COCH, RXRG, SEC14L1, KCNQ3, CCM2, LDLRAD4, ACTN2, B3GNT2, ATXN1, PRMT8, SNX25, CHAT, ST8SIA2, DRD1, CACNB3, CAMKK1, CHST1, RPS6KA4, MYO3B, NREP, TRIM9, CAMKK2,
NETO2, RIN1, CAVIN4, GRIN2A, NPL, INPP5J, ATP2B2, PMEPA1, CA12, CNTNAP1, SLC24A4, CA11, ARHGAP33, IL20RA, SCN4B, CTXN1, SEMA7A, KRT222, PTPN5, CD72, RGS9, MAPK4, ABI3BP, NEFM, INKA2,
CAP1, INF2, ROR1, CNR1, SYT12, RYR1, ZCWPW1, GALNT18, DUSP14, KCTD1, FANCB, PELI2, ITGA5, DRD2, ST8SIA3, STK32A, AGFG2

Gene set: R6/1 Vs WT Striatum Down-Regulated Genes PMID28743452
Study: PMID:28743452
